Ikbkb KO mouse GSE22223 sample 2779
Mus musculus, Enrichr library Gene Perturbations from GEO

Study: GSE22223
Set type: genes differentially expressed after knockdown, knockout, mutation or overexpression of the named gene
Resource: http://www.ncbi.nlm.nih.gov/geo/

Up-regulated or higher (196):
Rps25, Sbds, Rpl28, Cxcl1, Lyz2, Rbm7, Clec4e, Rnaset2a, Gbp2, Lamp1, Cd40, Tkt, Fth1, Abhd17c, Rpl27, Sirpa, Akr1a1, Acod1, Egr1, GM3601, Rps5, Actb, Rpl12, Cox5a, Hmox1,
Gm12191, Rpl10a, Rpl36, Capns1, Cops9, Rcsd1, Rpl38, Fcer1g, Nme2, Cxcl2, Irf1, Atp6v1e1, Rps27l, Pilra, Igf1, Bax, Ifi30, Mmp13, Rpl24, Rps12, LOC630855, Rps15a, Lcp1, C2, Lpl,
Anxa1, Rpl31-ps17, Med21, Gm5805, 3930401B19Rik, Rps15, Gm3150, Rps23, Esd, Npc2, Cd5l, Clec4d, Tnfsf9, Chchd2l2, AW112010, Nfkbib, Trim21, Ftl1, Rps7, Tfec, Marco, Ctsb, S100a4, Egr2, Gm6402,
Fpr2, Cd36, LOC100504949, Blvrb, Rpl35a, Ebi3, Dbi, Gnai2, Rps14, Myo1g, Tmsb4x, Itgav, Rpl11, Apoc2, Igsf6, Clic4, Ninj1, Pde4b, Sh3bgrl3, Ctsd, Gm10269, Gsk3a, Pnp2, Gm16374, Ddx3y,
Emp3, Rps10, Tnfaip2, Rpl19, Lyz1, Usp18, Cst7, Cyba, Rps27a, Nfkbiz, Saa3, Tyrobp, Vdac2, Rsad2, Mmp12, C1qc, Eif2s3y, Bri3, Ckb, Rpl39, Ccl2, Psap, Sh3bgrl2, Gpx4, Txn1,
Lgals3, Sod2, Folr2, Isg15, Mki67, Rpl36a, Ubb-ps, Cox6c, Rpsa, Il4i1b, Ifit1, Serpine1, Ccl4, Tnf, Ppia, Ftl2-ps, Igtp, Rpl7, Ccng2, Cd302, Icam1, Marcksl1, Il1a, Bcl2a1a, Ifit2,
Pilrb1, Prdx5, Rps28, Taldo1, Rpl37a, Klf7, H2-L, Rpl26, Selenop, Rpl31-ps12, Eif3f, Psma2, Cdkn1a, Il12b, Eef1a1, Zfp526, 1200015M12Rik, Ccl5, Spp1, Ampd3, Gm8225, Rps26, Rplp1, 1200016E24RIK, Lgals1,
Il6, Il1b, Arpc2, Uba52, Ero1a, Apoe, Rps29, Plek, Ccrl2, Anxa3, Rps16-ps2, Eef1b2, Rplp2, Rpl23, E430024C06RIK, Rpl37rt, Gpr84, LOC100503055, Cst3, Lipa, H2az1

Down-regulated or lower (404):
Rragc, Calr, Gpx1, Tle4, Eif2s3x, Tor1aip1, Lipg, Lilrb4a, Uba1, Zbp1, ADSS, Slfn4, Ms4a6c, Rap1b, Ndel1, Wdr1, H3f3b, Etv3, Hmox2, Cd72, Gm8615, Prdm1, Trim30a, Isg20, Cd44,
Hp1bp3, Pitpna, Mob1a, Srxn1, Irf7, Dazap2, Procr, Arpc3, Fcrl2, Slc2a1, Copa, Shisa5, H2-Ab1, Ifi204, Gmfg, Ifi27l2a, Cxcl10, Casp1, Septin7, M6pr, H2-T22, Morf4l1-ps1, Psmd8, Gm2223, Lsp1,
Rnase4, Trim25, Dync1i2, Cmpk1, Cbfb, Slc15a3, Rnf130, St6gal1, Snx2, Hspa5, Rab5if, Mpeg1, Metrnl, Chmp4b, Serinc3, Serpinb2, Smox, Cd74, Rab7b, Mxd1, AY036118, BC094435, Usp8, Zfp281, Irf8,
S100a10, Pltp, Gm13430, H2-K1, Rab20, Marcks, Rnd3, Capza2, Sell, Jmjd1c, Fyb1, Snrpd2, Noct, Tmem176b, Ywhaz, Hexb, Fos, Rilpl2, Vps4b, Fcgr3, Thbs1, Ncf2, Hif1a, Fxyd5, Ms4a6d,
Tm9sf2, Pmp22, Stk17b, Wwp1, Abca1, Serp1, Atp6ap2, Ctsc, Evi2b, Slc3a2, Iigp1, Rbbp7, Sumo1, Clec7a, Rnf149, Epsti1, Ehd4, Prnp, Cd83, Odc1, Taok3, Niban2, Rgl1, Nmi, Glrx,
Skil, Cd86, Arl6ip5, Vegfa, Csde1, Prkar1a, Vasp, Ddx3x, Dab2, P2rx4, Unc93b1, Jund, Adam8, Plgrkt, Pnp, Hnrnph2, Bnip3, Il15, Ccl22, Ptpro, Jak1, Themis2, Nipa2, Bcl10, Ly9,
Tra2a, C1qa, Errfi1, Cltc, Nos2, Plxnb2, H2-T23, Cd28, Ugt1a10, Lgals9, Atp6v0e, Map2k1, Emp1, Sdcbp, Selp, Tmed2, Sowahc, Cyp27a1, Pmaip1, Scamp2, Jak2, Zfp36, Rtn4, Fndc3a, F13a1,
Fh1, Tifa, Kctd12, Irf5, Ifi211, Stat1, Cd274, Fem1b, Mdm2, Fcgr1, Msr1, Riok3, Tlr1, Glud1, Fcgr2b, Tnfrsf1b, Arpc5, C3ar1, Vbp1, Ddx60, Cyrib, Inpp5b, Ms4a6b, Cd300a, Ap2s1,
Jarid2, Sqstm1, Stat3, Cycs, Akr1b8, Nfxl1, Ap3s1, Ms4a4c, Erdr1x, Ier3, Slfn8, S100a11, Ly6a, Neat1, Ccl6, Ifi209, Cfp, Srsf5, Pdia3, Oasl1, Ncoa4-ps, Rpl3, Ccl7, STXBP3A, Ist1,
Upp1, Vim, Litaf, Cttnbp2nl, RAB1, Pisd-ps3, Hsp90b1, Gm4076, Ifitm6, Fes, Slamf7, Il2rg, Arl4c, Stard7, Cmtm6, Basp1, Irgm1, Ppp2ca, Dnajb9, Dusp1, Tpd52, Tmem176a, Il1rn, Il7r, Trf,
Pld4, Parp12, Abcc1, Csf2rb2, Nckap1l, Napsa, Junb, Capn2, Nrros, Oser1, Gm13363, Dock2, Snap23, Birc3, Gpr137b-ps, Zeb2, Eif4a1, Fgl2, Fcgrt, Golga7, Atf3, Glipr1, Ecm1, Cd53, Cxcl16,
Jdp2, Rab5a, Picalm, Rnh1, Serpinb8, Oas1a, Socs3, Antxr2, Sh3bgrl, Oasl2, Laptm4a, Tnfsf13, Hspa8, Serpina3g, Hnrnpf, Emb, H2-Aa, Zfand5, Tiparp, Itga5, Zfp36l1, Ifi203, Mbnl1, Ptprc, Mx1,
Ccr5, Pisd, Zfand6, Ifrd1, Il4ra, Npy, Cd164, Prcp, Ssr3, Pf4, Ifitm2, Cd48, Mrc1, AF251705, Anxa4, Stard8, Casp8, Capza1, Plin2, Mcl1, Gdi2, Ranbp2, Myd88, Kif5b, Prdx6,
Mndal, Tlr8, Ucp2, Dek, Id2, Fcgr4, Ccr1, Blvra, Cxcl11, Rbms1, Arhgdib, Sema4a, Tank, Xbp1, Pirb, Hilpda, Ccl12, Tpi1, Itm2c, Tgfbi, Tlr3, Rnf19b, P2ry6, Gna13, Hmga1b,
Wasf2, Tmed5, Sec23b, Slc28a2, Parp9, Tlr2, Dck, Sat1, Xist, Bach1, Aftph, H2-Eb1, Itgam, Clec4a2, Man1a, Rcn2, Tubb6, Ifi205, Ets2, Tspo, Rtp4, Cytip, Fbxw11, Mmp8, Psmb9,
Ly86, Hnrnpl, Ifngr1, Clec4n, Lpxn, Txnip, Lamp2, Amfr, Pfkfb3, App, Ggta1, Actr3, Cyfip1, Itprid2, Hcls1, Ddx5, Sash1, Clec10a, Selenot, Ell2, Csf1r, Coro1a, Rraga, Mid1ip1, Serinc1,
C3, Cebpb, Ifit3, Rin2
